Organism: Homo sapiens
Source: Enrichr library LINCS L1000 Chem Pert Consensus Sigs
Set type: genes differentially expressed after treatment with a drug or compound
Resource: https://maayanlab.cloud/sigcom-lincs/#/Download

Up-regulated or higher (245):
ANXA9 PLS3 PRP4K B4GALT6 LPAR6 ISG15 LRRC40 LAPTM4B TIA1 SUN1 DNAJA3 XAF1 TP53 PMEL SAMD4A ARHGDIB BMPR1A ARPP19 GBP1 PSMF1 PRAME TMEM14A BCHE MATN2 KRT1
GIMAP4 CASP1 IFITM3 TIMM9 MAZ PPP1R13B OAS3 EXOC7 THAP11 CYP1A2 PAN2 TYR HPGD GSAP MX2 ALDH5A1 USP9Y BICD1 SRP72 RSAD2 PFN2 BTN3A3 KRT17 DDX60 RCAN2
IFI44L ALG8 INHBB NPIPB3 LCP1 BST2 CDK5RAP3 ITPR1 CAMKK2 NAV2 IFITM2 KCNJ15 MARCKSL1 HHEX RNF128 IFIT1 IRS1 IFI44 SORD UPK1B IFNAR2 STAP2 NOTCH3 HERC6 LGALS3BP
PRDX4 MAGEA3 SLC35E2B PYCARD PTPRA PSMD10 SELENOP OGT NREP RHOBTB3 NMI OAS2 IFITM1 ITGA4 KAT2A ECHDC2 IFI35 SLC19A2 ZNF12 HS3ST1 IFI6 SP110 KAT2B COMT ARAP2
AP1S2 GNL3L RANBP9 GPER1 PGGHG APOL6 PDZK1 PSMB8 PCMTD2 PTP4A3 CXCL10 EIF1AY SLC15A2 CCNL2 LY6E EPHA4 PSMB9 ADGRG6 ATP5PD DUSP3 SPON2 ABLIM1 BTN3A2 PLEKHA5 IRF1
IFIT5 KRT10 CCL5 BTG1 ZNF587 ZNF652 NHERF1 PDLIM1 CHL1 HOXA5 MRPL58 TCEAL1 KRAS NUP85 TNFSF10 WDR6 CD69 IVL IL1RAP SPAG4 PEBP1 DMXL1 NKG7 UBA7 RTP4
SFTPA2 AMD1 LRP8 SMAD6 BTN3A1 DDX3Y CAST GBP2 TNS3 IFIT3 TOM1L1 GUCY1A1 GATM GJA1 USP25 BHMT ZNF512B USP7 GSTM3 ACKR3 SCAND1 PLS1 DMD JUP CDC42SE1
TCF21 FGG OASL SNX10 CTBP1 SLC4A4 CITED2 ENOPH1 CSAD NME1 PJA2 AQP3 FGFR3 ACOT9 GOLT1B SRC U2SURP COXFA4L2 HOPX CLDN1 PAK1 ID4 NGRN KDM5D FGL1
LUC7L3 CAMK2N1 MYO6 GLO1 MPZL2 SMAD3 NMD3 ARGLU1 IDH2 PSCA USP18 CREB1 TACSTD2 DHRS2 MAGEA12 GPATCH8 GUCY1B1 NUDCD3 MAGEA6 PAK1IP1 PRKCQ RHOB MAMLD1 YWHAE ENC1
PHF11 CXCL11 TFAP2A GHR LYPLA1 OPHN1 IGFBP3 OAS1 TLR2 RPS4Y1 SERPINB1 DPP4 ANXA10 GATC COMMD3 MYO1B CDKN1B IFIT2 SPATA20 CD99

Down-regulated or lower (248):
ACKR1, ACSL1, ADH1B, ADIPOQ, AGPAT5, AKAP12, AKR1B1, AKR1C3, ALDH1A1, ALDH2, ALOX15B, ANOS1, ANPEP, AOC1, APOD, APOE, AREG, ARHGAP44, ARMCX2, ASRGL1, ATP1B3, ATP6V0D1, AXL, BAD, BCL2,
BEX4, BID, BIK, BMP4, BMP6, BMP7, BPI, CA2, CADM1, CAMP, CCNB1, CCND2, CD1E, CD44, CD59, CD9, CEACAM5, CEACAM7, CEACAM8, CENPF, CENPU, CHGB, CHRDL1, CILP, CKS2,
CLC, CLCA1, CLTB, CLU, CNOT4, COL10A1, COL6A3, COLEC12, COX7A1, CRABP1, CRISP2, CRYM, CSF2RB, CXCL1, CXCL12, CYB5R2, DBN1, DEFA4, DEGS1, DENND1B, DEPTOR, DESI2, DLD, DLX2, DPYSL2,
DUSP5, E2F2, EFHC2, EGR3, EIF4G1, ENPP2, FA2H, FABP4, FABP5, FAM171A1, FBLN5, FBXL12, FNBP1, FOLR1, FOXG1, FSD1, FTH1, FUCA1, G0S2, GAL, GALNT12, GAS6, GEM, GFPT2, GPC3,
GSN, GSTP1, HMG20B, HMGA1, HSPA2, HSPA5, HSPH1, HTRA1, ID1, IFRD2, IGFBP5, IL1R1, IL1R2, IL33R, INHBA, INSM1, IRF6, IRS2, ITGA6, ITGBL1, ITIH5, KDELR3, KIF13B, KLF5, KRT19,
LAMA4, LCN2, LDHB, LEFTY1, LIMS1, LTF, LYZ, MAGEB2, MAPK13, MCOLN1, MEOX2, MFAP5, MGLL, MGP, MLF1, MMP19, MMP3, MMP9, MMRN1, MS4A3, MSLN, MT1E, MT1F, MT1G, MT1M,
MT1X, MUC2, MVP, NANS, NBEA, NCAPD2, NDC80, NLGN4X, NLRP2, NMU, NPC2, NPL, NUDT9, OAT, OGN, PADI2, PBK, PCNA, PCOLCE2, PCSK1N, PCSK5, PDGFRL, PELI1, PFKM, PIP,
PLTP, PPP3CA, PRG2, PRODH, PRPF4, PTGDS, PTGER4, RAD23B, RARRES1, RASSF2, RBP4, RBPJ, REEP1, RETREG1, RNH1, RRAGD, RTN1, RTN2, SCG5, SCGB1D2, SCGB2A2, SDC4, SERPINB9, SERPINE2, SFRP1,
SFRP4, SGK1, SLC1A1, SLC24A3, SLC25A14, SLC26A3, SLC7A1, SLC7A11, SLC7A7, SLIT2, SORBS1, SOX9, SPA17, SPARCL1, SPINK4, SPINT2, SPOCK1, SRPX, ST6GALNAC2, SYBU, SYT1, TACC2, TAGLN3, TCEAL9, TCF4,
TCN1, TEX10, TFAP2C, TFF3, TGFBI, THBS4, TLE4, TLR4, TMEM158, TMEM243, TMSB15A, TPPP3, TSPAN1, TSPAN13, TUBB4B, UBE2S, UCHL1, WASF3, WFDC2, ZBTB18, ZEB1, ZNF281, ZNF423

Gene set: Zamifenacin
